Organism: Homo sapiens
Source: Enrichr library LINCS L1000 Chem Pert Consensus Sigs
Set type: genes differentially expressed after treatment with a drug or compound
Resource: https://maayanlab.cloud/sigcom-lincs/#/Download

Up-regulated or higher (248):
ADA2, ADD3, ADO, AGT, AIM2, AK4, AKR7A2, AKR7A3, ALOX5, ANOS1, ANXA1, ANXA6, AP1S2, APOA1, AQP1, ARF6, ARPC5L, ARPP19, ASPN, ASS1, ATP6V1G1, AZGP1, BBOX1, BHLHE41, BMI1,
BTG3, BTN3A3, C3AR1, CA2, CALCRL, CAMK2N1, CAP1, CAPN2, CAPZB, CASP1, CASP2, CAST, CD151, CD93, CD99, CDC20, CDK1, CFB, CFI, CGA, CKM, CLCA2, CLEC7A, CLIC4, COL10A1,
COL18A1, COMP, CRABP2, CRK, CTSV, CX3CR1, CXADR, CXCL14, CYBB, DACH1, DAPK1, DDX3Y, DDX60, DEFB1, DHCR24, DNMT1, DPYSL4, DSG3, DSP, EGR1, EGR2, EIF1AY, EIF3H, EIF4A1, EIF5A,
ENPP4, EPHX1, EREG, ETV1, EXOSC4, EYA1, FAM120A, FASTKD5, FKBP10, FLRT3, FRMD4B, FRZB, FUS, GATA3, GATM, GIMAP4, GIMAP6, GLUL, GNAS, GPC3, GPX1, GPX3, GTPBP8, GUCY1A1, HEY1,
HK3, HNRNPA0, HNRNPK, HNRNPM, HSPD1, IFI44, IFI44L, IFI6, IFIT1, IFIT3, IFIT5, IFITM3, IGFBP6, IL1RN, IMPDH2, ISL1, ITGAM, ITGB7, ITGBL1, IVNS1ABP, JUP, KDM5D, KIF5C, KIT, KLHDC2,
KLK7, KRT14, KRT16, KRT17, KRT5, KRT6A, KRT6B, LAPTM4A, LAPTM4B, LCN2, LEFTY1, LIMCH1, LIPA, LTA4H, LTF, LY6E, LY96, MACF1, MAFB, MAN1A1, MCL1, MGP, MN1, MSN, MSR1,
NEBL, NETO2, NFKB2, NPTX1, NPY, NRGN, NTRK2, OLFM4, OLFML2A, OLR1, OPHN1, PABPC4, PAK1, PCDH17, PCSK1, PELI1, PGGHG, PIEZO2, PIK3C2B, PNN, PRDX2, PSTPIP2, PTGER2, PTN, QDPR,
RAB14, RAD23B, RBM34, RCAN2, REC8, REEP1, REG3A, RNF167, RPS4Y1, RSAD2, S100A2, S100A8, S100A9, SAMSN1, SARAF, SCAND1, SCD5, SCG2, SCG3, SCGB2A2, SCNN1A, SELENOP, SERPINA1, SERPINB5, SERPINI1,
SIRT3, SLC12A8, SLC2A5, SLC7A7, SLPI, SNAP25, SPATS2L, SPINK2, SPOCK2, SPRR1A, SPRR1B, SPRR2B, SPRR3, SST, ST6GAL1, STAM, STK38, STX1A, SYNJ1, SYT11, TACSTD2, TARBP1, TBC1D31, TBC1D9, TBPL1,
TBXAS1, TEX10, TLR2, TLR4, TM4SF1, TMEFF1, TMEM259, TMT1A, TNC, TNIK, TOMM34, TOX3, TPBG, TPD52, TRIM29, TYMP, UBE2D1, UBE2H, USP9Y, VPS28, XBP1, ZNF189, ZW10

Down-regulated or lower (245):
SLC7A1, CXCL5, MT1H, BAD, PRKAR2B, SLC24A3, EPN2, ANKRD28, NME4, VRK3, ARL4C, TBC1D4, FCGBP, TNFAIP8, C1QTNF1, SLC23A2, SLC25A1, CLDN1, RGS10, ITGA3, DPT, PFN2, CRLF1, GDF15, SAP18,
TESC, P2RY14, POLR1D, GNLY, NOTCH2NLA, MUC5B, GPATCH8, LPAR1, USP11, CEBPA, HEPH, IRS1, CYP1A1, COX6B1, SLC2A1, ANP32E, CSF2RB, NPIPB3, CLCA1, QPCT, CD163, FUCA1, N4BP2L2, GNA14, SEMA3C,
POMP, SNRNP25, PRKCD, GSTT1, GNAI1, CD8A, RAMP1, NUDT15, CA4, EDN1, FBXO21, PLEK2, AHI1, CYP24A1, CCN1, PDIA5, CFTR, RNF6, IGFBP4, IL1R1, MIPEP, NKG7, TF, HEBP2, TGFBI,
TGM2, OGFOD3, GSAP, PCK1, AMIGO2, LITAF, PLOD2, LRRC59, DCP2, BUD31, KDELR3, ZMYM2, SMC1A, TMEM14B, CPM, TBCB, PCOLCE2, ENOPH1, FCGRT, EDN3, UBL3, PCP4, TLE2, MT1G, PAM,
TRMT2B, APPBP2, NEDD9, BCL3, ATF3, CCL5, HMGB1, TSEN2, MT1F, CDC25B, ANXA3, OFD1, SYNE1, CKS1B, TGIF1, SELENBP1, HPRT1, GZMB, ABL1, KDM6A, TIMM17B, MSMB, MME, PLCE1, CETN2,
PLPP3, GCNT3, UST, PPP1R14B, SLC7A11, RBPMS, PLXNA1, PVALB, TNS3, TRAPPC2, RUVBL1, CD44, FAIM, INPP5F, SUCLA2, PDGFRA, CETN3, HILPDA, ITGAE, PHF11, MAOA, FXYD5, PUDP, EPS8, MUC4,
DDX19A, SCRG1, MED14, AKAP12, CD200, GYG2, SOD2, RFC3, HDDC2, SPART, IFT81, TRAPPC2L, TENM1, ATP6V1D, ASMTL, TCL1A, POLR2I, SAMD4A, GHR, CCN2, FTH1, TCIM, HOXC6, CYP3A5, CXCL9,
CD2AP, MICU2, DRAM1, UGCG, BACE2, TFAP2C, PDE8A, APOD, MORC4, OSR2, BBOF1, MT1X, RUBCNL, COX16, PDGFRL, PLPP1, RCAN1, HPGD, MOSPD1, TG, ZDHHC17, AP2S1, LBH, RBM3, SPIB,
IRS2, PAEP, FABP4, COG7, COL1A2, SRPX, ALDH5A1, MPPED2, AQP8, SELENOW, RIOX2, RSRC1, CST7, ERBB2, S100P, FABP6, RFNG, SLC39A14, NT5E, DMD, INHBB, LTBP2, CAV2, MTCL1, ANGPT1,
SERPINF1, BASP1, DLC1, HOXB7, TBX3, ALDH1A1, CIAO2B, PPIP5K2, CEMIP, TMEM231, OLFML3, MYO1D, C1S, SUV39H1, MT1M, GRB14, GRAMD2B, SCRN1, NBEA, CFH

Gene set: N-Methylphenothiazine
